CAT15 experiment 231
Homo sapiens, LncRNA2Target, expression changes after lncRNA knockdown or overexpression

Genes that go up (30):
ACTBP7, DIRC3, DNAAF11, DNM1P38, DPPA2P3, HNRNPA1P62, HNRNPCL1, HNRNPCP8, KBTBD11-OT1, LLPHP2, MACROD2-IT1, MIR148B, MIR3662, MLC1, NPY, RHOJ, RNU5E-10P, RPL12P32, RPL34P1, RPL35AP35, RPS12P5, RPS3AP24, RPSAP39, SDHDP6, SETP2,
SOD2, UGT1A6, UPK1A-AS1, YTHDF2P1, ZSCAN5B

Genes that go down (18):
HNRNPDP1 LORICRIN BCAP31P2 TNN RTN4RL1 MIR3689B MTCO2P32 IGSF21 ADAM33 LRATD1 PSMC1P8 ABI3 PPP1R2C CLEC18C FCF1P8 ENPP7P12 LYPLA2P1 KIF26B
